# K562 FLLL32 10NM 24H

Organism: Homo sapiens
Source: Enrichr library Sciplex Drug Perturbation Signatures 2025
Set type: genes differentially expressed after treatment with a drug or compound
Resource: https://jaspar.elixir.no/

Up-regulated or higher (500):
AAMDC, ABCA3, ABCA8, ABCF2, ABHD3, ABL1, ACAD10, ACER3, ACTG1, ACTL6A, ACVR1, ACYP2, ADAMTS3, ADAMTSL4, ADGRL1, AFF1, AFG2A, AGO2, AGPS, AHCYL2, AHNAK, AIG1, AKAP9, ALKBH1, ANGPT1,
ANKIB1, APPBP2, ARCN1, ARHGAP24, ARHGAP4, ARHGAP6, ARID1A, ARL8B, ARPC2, ATF6B, ATP5F1B, ATP6V0A2, ATP6V0D1, ATP9B, ATXN2, ATXN7L1, BCAP31, BCAS3, BIRC6, BLMH, BLTP1, BLZF1, BMP2K, BRD7, BUD23,
BZW2, CANX, CARM1, CCDC57, CCDC6, CCT4, CD47, CD70, CD81, CDC42BPB, CDK5RAP2, CDKAL1, CENPF, CENPT, CHCHD2, CHST11, CLASP2, CLIC1, CLYBL, CMIP, CNOT4, CNST, COG4, COL4A5, COLGALT1,
COMT, COP1, CPQ, CPSF3, CR1L, CRPPA, CTBP2, CTTN, CUL1, CUX1, CYB5B, CYP20A1, DARS1, DCAF6, DCAF7, DCHS2, DDX10, DDX39B, DEPDC5, DFFA, DGKZ, DGLUCY, DIAPH1, DLGAP3, DMD,
DNAAF5, DNAI4, DNAJC2, DNAJC6, DNPEP, DOT1L, DRC8, DST, DYM, DYNC1I2, EDEM3, EEF2, EFL1, EGLN3, EHBP1, EML4, ENOX2, EPB41, EPS15, ERBIN, ERCC6L2, ERGIC1, ESCO1, ESR1, ESRRB,
ESYT1, EYA3, EZH1, FAM13A, FAM222B, FARS2, FASN, FAU, FAXDC2, FBXO11, FBXW11, FKBP5, FLNA, FNBP1L, FOXP1, FTO, FXYD5, G3BP1, GABPB1, GABPB2, GAPDH, GATA1, GCN1, GDNF, GFRA1,
GIPR, GLG1, GLYAT, GNB1, GOLGA4, GOLGA8B, GOLGB1, GORASP2, GSE1, GTF2IRD1, GTF2IRD2B, GTF3C5, H2AC6, H3-3B, HADHA, HBE1, HBG1, HBG2, HERC1, HEXB, HLCS, HMGA1, HNRNPA1, HNRNPH1, HSDL2,
HSPB1, HSPG2, HUWE1, IARS1, IGF1R, IGF2BP3, IGF2R, IMMP2L, INVS, IPO11, IRF3, ITGA5, ITGAV, KCNK1, KEAP1, KEL, KHSRP, KIAA0319L, KIF13A, KLHL20, KLHL27, KMT2E, KRT18, KRT19, KRT8,
LARP1B, LARP4B, LDAH, LIMK2, LIN52, LMO2, LONP2, LPGAT1, LRBA, LYRM4, MACC1, MAN1A1, MAP1B, MAP2K1, MAP3K4, MAP3K5, MAP4K3, MAPK8IP3, MARCHF6, MAX, MCM6, MDH2, MECP2, MED13, MED14,
MED24, MICU1, MKI67, MLLT10, MOB1B, MPRIP, MRPL20, MRPS11, MRPS34, MTBP, MTDH, MTHFR, MTR, MUSK, MYCBP2, MYO9A, NAF1, NAP1L4, NCAM2, NCOA1, NCOA3, NCOR2, NDUFS4, NDUFV3, NEDD4,
NETO2, NFATC3, NFKB1, NFX1, NIPA1, NKTR, NLK, NMNAT1, NMRAL1, NOL10, NPL, NRDC, NSRP1, NUP133, NUP54, OGA, OGDH, PAN3, PARD3, PARD3B, PARG, PARN, PCMT1, PDIA4, PDS5A,
PFKFB4, PGPEP1, PHACTR2, PHF20, PHF21A, PHIP, PHPT1, PI4KA, PIBF1, PICALM, PIEZO1, PIGL, PIKFYVE, PITHD1, PITPNM2, PKM, PKN1, PKN2, PLCB1, PLEC, PLEKHA5, PLIN3, PLXDC2, PMEPA1, POLR2H,
POLR3B, PPA2, PPARGC1B, PPP1R12A, PPP1R12B, PPP3CB, PPP4R1, PPP6R2, PRDX5, PRICKLE1, PRICKLE3, PRKAR2A, PRKCA, PRKN, PRNP, PRR16, PRRC2B, PRRC2C, PSMA4, PSMD14, PTTG1IP, PUM2, PWWP2A, RAB27B, RAB3GAP1,
RABGAP1L, RACK1, RAD18, RAD51B, RASA2, RASSF1, RBBP6, RBM20, RBMX, RCOR1, RELN, RHD, RIPOR3, RMND5B, RNF111, RNF157, RNF170, RNF19A, RPL13A, RPL15, RPL18, RPL31, RPL32, RPL34, RPL37A,
RPL38, RPL39, RPLP0, RPLP2, RPS19, RPS2, RPS24, RPS25, RPS28, RPS29, RPS3, RPS8, RRP12, RRP1B, RSF1, RSRP1, RTCB, RTN3, RYBP, RYK, S100PBP, SARS2, SBF2, SCAF11, SCLT1,
SDCCAG8, SEC22A, SEC24C, SENP2, SEPTIN6, SERBP1, SF3B2, SGMS1, SH2B3, SH3BGRL, SH3GL1, SIPA1L3, SKA2, SLC25A1, SLC25A15, SLC25A37, SLC29A2, SLC2A3, SLC35B4, SLC35F2, SLC38A6, SLC39A11, SLC39A6, SLF1, SMC6,
SMG6, SMG7, SMIM44, SNRPD3, SON, SORCS1, SORT1, SOS1, SPAG9, SPAST, SPIDR, SRGN, SSBP3, STAM, STEAP1B, STK40, STT3B, STX7, STXBP5, SUGP2, SUMO2, SYCP2, TAF1, TANC2, TAOK3,
TBCE, TFDP2, TFF1, THADA, THEM4, THOC2, TIMELESS, TIMP1, TJP1, TLE5, TLK1, TMCC1, TMEM120B, TMEM131, TMEM131L, TMEM161A, TMEM184B, TMEM267, TMOD3, TNRC18, TOMM20, TPM1, TRAM2, TRIP11, TRIR,
TRRAP, TSPAN14, TUBD1, UBE2D2, UBE2E1, UBE2L3, UBOX5, UBTF, UCK2, UIMC1, URB1, USP8, USP9X, UTP20, VIRMA, VKORC1L1, VPS41, VPS53, VTI1A, WAPL, WDPCP, WDR33, WDR4, WDR70, WDR89,
WWC2, WWOX, XPC, XPO1, XPO6, YDJC, ZBTB38, ZC3H3, ZCCHC7, ZFHX3, ZFPM1, ZMYM4, ZMYND8, ZNF107, ZNF138, ZNF274, ZNF316, ZNF431, ZNF44, ZNF621, ZNF644, ZNF654, ZNF714, ZNF846, ZZZ3

Down-regulated or lower (499):
SLTM, OIP5, ILRUN, GGA2, USP33, CLASP1, PPP1R8, ATG7, DCLRE1C, ENPP3, SSBP2, KPNB1, P4HA1, GFPT1, SLC1A5, C2CD5, HSP90AA1, MBNL1, FN1, MAPK8, CALR, ITFG2, GPBP1, RB1CC1, DNA2,
SEC22C, SRBD1, FANCD2, GPHRA, PLEKHH2, MYO18B, DNAJC3, STRBP, HSPA9, TMEM181, SPATA17, METAP1, CNOT10, EIF2S3, STXBP4, NSMAF, NT5DC3, MPP2, ZNF326, TSC22D1, ITFG1, NUP107, RANBP10, VPS13D, ISYNA1,
NFE2L2, INTS11, USP25, RNPS1, TTC21B, SEMA4B, CRADD, CSPP1, RPL12, CLIP1, NFIA, CBFA2T3, CPSF2, XYLB, AP2B1, DIP2B, CENPP, MGRN1, TTLL10, PDCD6IP, SLF2, EIF4G3, MCAM, OSBPL3, EEFSEC,
GALNT2, PPIL2, GABRE, SSR4, QKI, BRWD1, CLSPN, ASH1L, HMBOX1, OSBPL8, NUP205, FBXO17, SCAPER, EIF4G1, SNAP29, MED13L, AP3D1, DCP1A, PTMS, SOCS4, ELAPOR2, FPGS, ZDHHC20, STAG2, CSNK1A1,
SCD, PTK2, NRIP1, FHIT, ATXN7, ATG2B, FRRS1, WARS1, ZC3HC1, DDX17, SP100, DDX46, MEIS2, SND1, SF3B3, LEPROTL1, ABCB9, CD2AP, GPATCH4, ECSIT, SLC7A11, RHOH, HADHB, LRP12, SEC24D,
FNDC3A, RBM15, KLHL5, TBL1X, TPM3, FAR1, GABRG3, E2F3, DIAPH3, MTFMT, CCNB2, GNB1L, EIF3H, NCLN, CTR9, ANK1, ACTN4, RPL23, ACIN1, CRKL, RSRC1, COMMD10, BCL2L1, KMT5B, RTN4,
SIK2, OSBP, ARMC1, RORA, CALU, EIF3E, VWDE, SIK3, EFR3A, FOXK1, METTL8, DNAH8, CASS4, SPTLC2, H3C4, MBNL2, RAPGEF1, RBM12B, NEK7, PRKCB, CDK6, CASP8, PRAME, TNIK, EPB41L2,
BDP1, PPARD, ANKLE2, NR6A1, FANCI, TGFBR3, HACD3, PLCD1, ARFGEF1, GMDS, RNASE3, FNDC3B, CNTNAP2, TMEM87B, POM121, KPNA3, MARCHF7, L2HGDH, CEP95, ADAM17, MCM4, SBNO2, CSDE1, LRRC61, ARHGAP21,
CAB39, ABCC5, AARS1, DNMT1, SCN9A, ELP6, DENND1A, ANTXR2, ADD2, ITCH, EXOC4, MEIOB, BRAF, SBNO1, MTCL2, HIPK2, LRRFIP2, SAP130, CEP128, PCNX4, SRRM2, TUBA1B, CHORDC1, SLC25A2, VCL,
RHAG, CEP170, DNAJC5, HSF1, SLC35D4, HS2ST1, VEGFB, SETD2, ZEB2, PDIA6, CELF1, FBXL20, ITGB3BP, COG5, MYO1D, GMPR, QRICH1, PACRGL, PTBP3, PHTF1, CDH12, R3HDM2, ARHGAP18, NCOR1, PRKDC,
SCFD1, ZBTB11, MAPKBP1, CCNY, MON2, RHBDD2, ANLN, COPS6, ACAP2, ARHGAP11B, EPC1, ITGB1, VEZT, SMARCA4, JMJD1C, CENPE, DHDDS, RPSA, NIPBL, SRSF4, TRAK1, SLC9A7, RAB7A, ELP3, TCF12,
MAP4, OXNAD1, ST8SIA6, MDN1, PIK3CB, DHFR, TFRC, PPP2R5E, KPNA6, ACTR2, CEP152, HELZ, CDC27, PROC, RPS5, WDR76, ASF1B, NCALD, YES1, PRPF40A, AGPAT4, MLEC, ATP7B, TMEM167A, EIF1,
BCOR, MICAL3, ATG13, SNX29, ABL2, ARL15, CEP85, ATP1B3, USP20, AFDN, MORF4L1, NT5C2, MAML2, KAT6B, RRP15, NSD2, LARS2, RUNX1, AGPAT5, SOS2, TANGO2, CPED1, AGO3, DCAF10, ASPH,
KHDC4, SKAP2, NUP42, IGF2BP2, KIF2A, DLGAP5, RBBP4, LTBP1, SLC12A6, DYNC1H1, TPP2, MCU, MIA3, PHACTR4, ARL5A, NUP62CL, SLC16A1, H2AZ2, MBOAT7, ZFPM2, IGF2BP1, ADGRV1, MRPL13, ADIPOR2, CHD9,
UBR5, HP1BP3, UFD1, SAMSN1, RERE, SLC38A10, GNPDA1, PTMA, AGFG1, MED12, STIL, HOMER1, TMEM273, LRPPRC, IGBP1, ATP13A3, XPO5, RPRD1A, SENP7, SSR2, TRIM33, IPO5, MTRFR, RRAS2, DUT,
CAPZB, MELK, RBM14-RBM4, MAP3K2, PDE7A, ZNF148, DNAJC8, NSMCE2, MACF1, VGLL4, BAZ1B, BRIX1, KDM1A, PHTF2, EIF3I, LSM8, MYLIP, MKLN1, MZF1, CBFA2T2, PIP5K1B, FGD6, TUBB, TMEM44, KDM2A,
EIF2B3, OXSR1, EEA1, MAPKAP1, SEC63, TRIM66, ABO, HIVEP1, RAB11FIP1, DNAJB6, BNIP3L, GMPS, KCTD20, SETD5, IL23R, PPM1H, NDC80, CBFB, TAOK1, TRIM27, SDHAF3, UBR4, VPS35, GAB2, POU2F1,
ZFAND3, SREK1, SOD2, TTC7B, SENP6, TOP1, HMGCR, KDM6A, ATRN, AHDC1, SNX3, MAPK1, TRAPPC10, ENOSF1, RIOK1, GON4L, KLHL22, ARID1B, NFIB, LBR, PLCL1, PRELID2, HNRNPR, PROS1, GART,
RSBN1L, NVL, PHKB, ROBO2, DNAJC1, GPHN, NMU, RBL1, INTS7, NUP214, HSP90AB1, ATAD2B, ERCC8, DUS2, PAIP2, GLUL, ZDHHC3, CDC7, ZNF175, SAMD4B, ORC5, WSB1, CCT3, XPR1, ST3GAL3,
CORO2A, PCM1, DHRS3, TMEM87A, SIPA1L1, ASAP1, NUCKS1, HNRNPDL, TPI1, DNMT3B, KDM5A, NME7, NUP160, PANK3, MAGI3, PCDH9, MOSMO, CCDC14, CDC42BPA, ZNF280B, CDC14A, PABPC4, ZFYVE9, SCAF8
